Set: Mometasone
Species: Homo sapiens
Database: Enrichr library LINCS L1000 Chem Pert Consensus Sigs
Set type: genes differentially expressed after treatment with a drug or compound
Resource: https://maayanlab.cloud/sigcom-lincs/#/Download

Up-regulated or higher (246):
HMGCS1, ITPK1, MXRA8, ANGPT2, CTDSPL, MT1X, NFKBIA, PCOLCE2, FKBP9, PABPC3, SCUBE2, ATXN7L3B, TOMM20, PUM2, ACTR2, ACSL1, IGFBP5, NBPF10, XPNPEP1, CP, IRS2, MAGEA6, TNFRSF1A, INSR, PALLD,
LTBP1, P4HA2, SLC20A1, S100A8, MAOA, LYVE1, GHR, PGGHG, EIF3E, G3BP1, SMTN, CPT1A, GADD45B, ISG20, RPL36AL, SLC38A2, SIX2, AQP9, EMP2, GLUL, SLC11A1, MSH6, DCN, C5AR1, C1QTNF1,
TNS2, FGB, MT1H, MT1E, PC, DDIT4, IGFBP4, SERPINE1, CTSK, CAMLG, CRISPLD2, MFAP5, LBP, THBS1, SELENOP, CEBPD, ASPN, EIF4B, CLDN7, ARHGEF18, FRAT2, FCGR2C, CDKN1A, SCG3, TRAPPC3,
CRIP2, EPCAM, AGR2, RRS1, FGG, SLCO2B1, DEPP1, CHST15, PF4, ITGB4, PERP, ZFP36L2, CDC42SE1, CD248, ZFP36, SRGN, SH3YL1, VAMP8, PPL, APOC3, AGTR1, HILPDA, SORBS1, VPS28, CDH1,
CCN2, EPAS1, COL4A5, GC, RALBP1, OLFML2B, SDC3, TXNIP, ISLR, APOLD1, SLC31A2, TSPAN13, COLGALT1, CCL13, ALDOB, EFR3A, SOX13, RHOB, RBM34, PDK4, JAG1, DUSP1, HNRNPH1, TGFBR2, MT2A,
GSE1, MTUS1, ROBO1, BCHE, FKBP5, AEBP1, CD163, SLIT3, SOBP, KIAA0040, TNIP1, LUM, NFIB, CFD, PRKCD, SIGLEC1, UBE2B, DSP, SERPING1, ABCC5, PLIN2, MAGEA3, ANGPTL4, MAGEA12, ASS1,
NPY1R, STAB1, KCTD3, TIMP3, CALU, TP53I3, CEPT1, CLEC3B, NR2F6, MMP19, C1QA, TIE1, FAM120A, C7, AREG, ZBTB16, FABP4, F13A1, TM4SF4, GNPTAB, CDK16, PBX3, RRAGD, RFX5, PDZRN4,
MAP3K6, KLF2, HBB, MS4A4A, CTNNB1, NPM1, SNAI2, FSTL3, CALB1, ZNF331, VAT1, COX6C, SLC2A3, NOL3, OGA, C1QB, MMP11, RPS26, VSIG4, FAM107A, MPO, HNRNPA1, CHPT1, EDNRA, KLF9,
PPBP, POLR2H, AKAP12, MSL1, CRIP1, MKNK2, SRPX, CHST11, MT1HL1, ECHDC2, MCL1, SERPINA3, SLC39A4, NDRG1, AFF1, SLC5A6, MT1G, KCNK3, HBD, PER1, PDLIM1, PCDH9, EIF4A2, TSC22D3, TBL1XR1,
BST2, SEC14L1, HMOX1, TSC2, CDC20, RREB1, MXI1, MBD2, CSTA, COL11A1, C1R, TREM1, TMT1A, FOXO3, UAP1, CYP1B1, CCNI, RAD23B, ARMCX3, EIF3H, PIK3R1

Down-regulated or lower (248):
ABCB6 ACE2 ADAM19 ADAM28 ADH5 ADO ADORA2B AGT AK1 AKR1B1 AKR1B10 AKR1C1 AKR1C2 AKR1C3 ALDH1A1 ALDH2 ALDH3A1 AMIGO2 ANOS1 ANXA1 ANXA4 AP1S2 APOBEC3G ARAP2 ARL4C
ASRGL1 ATP11B ATP6V0E2 ATP6V1D ATP8A1 BAMBI BASP1 BBOF1 BCL11A BEX1 BIN1 BMP2 CA2 CAMK1 CAPNS1 CARD10 CCDC86 CCR2 CCR5 CD200 CDS1 CETN2 CFI COL1A2 COTL1
CST3 CTSH CX3CR1 CXADR CXCL1 CXCL8 CXCL9 CYB5R2 DAPK1 DDX3Y DKK3 DLK1 DLX2 DOK5 DPYSL2 DSE DZANK1 EFHC1 EGR3 EMX2 ENC1 ENPP2 EPS8 EREG EXPH5
EZH2 F2RL1 FCER1A FGF13 FGFR3 FOLR1 FOSL1 FSD1 FZD2 GALC GALNT12 GALNT6 GDF15 GGT1 GGTLC1 GLIPR1 GMPR GNG11 GPM6A GPNMB GSAP GSTP1 GTPBP8 GTSE1 GZMK
HDAC9 HIC2 HLA-DQA1 HOPX HPGD ID1 ID4 IER3 IER5 IFI16 IFITM3 IFT57 IGFBP3 IL20RA IMPA2 IQGAP2 IRF8 KCNJ2 KCTD14 KDM5D KIF14 KIF23 KIF5B KLHL21 KLK10
KLK7 KRT23 LAMP2 LCN2 LGALS1 LGALS2 LGALS3 LGR5 LMO2 LPAR6 LPXN LY75 MAGEH1 MAP7 MATN2 MBP MDFIC MDK MET MICU2 MID1 MLF1 MMP10 MMP7 MOSPD1
MXRA7 MYBPC1 MYCL MYL1 MYL6B MYOF MYRF NANOG NECTIN3 NES NFE2L3 NKG7 NMU NRIP3 NSUN6 NUDT11 NVL OSBPL3 P3H2 PCNA PDP1 PDZK1IP1 PGBD5 PIN1 PLA2G4C
PLAC8 PLK2 PLS1 PNMA2 POLR2I PPIF PPP2R3A PROM1 PSMB5 PTN QPCT RAP1GAP RASGRP1 RBP1 RETREG1 RFC2 RPS4Y1 RUNX3 RYR1 SALL2 SCG5 SCGB1D2 SCGB2A1 SEL1L3 SERPINE2
SH3BP4 SH3GL3 SLAMF7 SLC15A2 SLC1A3 SLC25A14 SLC34A2 SLC47A1 SLC75A1 SLC7A11 SMAD3 SMARCA1 SOSTDC1 SOX9 SPART SPINK5 SPOCK1 SPON1 SPRY2 SRC SST ST6GALNAC5 STK17A STX3 SYNJ2
TCF4 TEX10 TFPI2 TIMP2 TLE4 TMEM158 TMSB15A TNC TNNC1 TOX3 TPPP3 TRIM16 TRIP6 TSPAN1 TSPAN5 TSPAN8 UCHL1 VSNL1 WFDC2 WIF1 WNT5A ZBTB20 ZSCAN18
